Gene set: CPC010 MCF7 24H-t0516-4420-10.0
Species: Homo sapiens
Database: Enrichr library LINCS L1000 Chem Pert
Set type: genes differentially expressed after treatment with a drug or compound
Resource: https://clue.io/

Up-regulated or higher (73):
APC2, NOC2L, GRN, CRY2, CCR9, CCDC22, MBNL2, ABAT, LYRM1, CLN3, DSG2, KANSL1L, USP14, METTL4, ALDOB, C6orf62, PTK2B, TLCD3A, ERLIN1, LOXL1, C11ORF48, EP300, B3GALT1, DRD1, SYNGR3,
LOC100170939, ERGIC3, HLF, CD40, BMP8A, POLD4, CEP43, KCND3, CASKIN2, ESR1, ARHGAP25, CCNF, SMC1A, DAZAP2, ELAVL1, APBB2, APEH, LOC389906, HEBP1, DTL, CDHR1, IDH2, BNC2, CD81, HLTF,
INAVA, NKAPD1, ABCA1, AMT, ERAP1, CDH15, BLCAP, CD47, TMEM258, GNA11, MISP, DDX56, AMZ2, ANKRD12, CTNS, PROS1, CREB1, CGGBP1, BIRC2, ATP5F1C, GTF2H3, CANT1, RPAP1

Down-regulated or lower (72):
ABHD6, ADAMTS7, AKAP13, ALDH9A1, ALDOA, ANGPT2, AP1S1, ARHGAP33, ARID4B, ARL3, ASMT, ASPM, ATP2A3, ATP6V0E1, BEX4, BRD3OS, CARMIL1, CCNC, CD163, CLEC16A, CLEC1B, CLPTM1, CNOT8, COL4A3, CPNE6,
CPOX, CXCL2, CXCR5, DBI, DNAJA2, DOCK9, EPHB1, FGFR3, FRZB, GAPDH, GTPBP8, HBB, HFE, IFI44L, IGF1R, KRT5, MARS1, MIIP, MTCL1, MTMR1, NR2E3, NUP133, PDE4DIP, PHC1, PHKA1,
PLSCR2, PLSCR4, PLXDC1, PODXL, PPP1R14B, PSORS1C2, PTMA, PTPRF, PVALB, PVR, RFPL2, RPL31, SLC29A1, SLC38A7, SNAPC3, SOD2, SRC, TCERG1, WASHC3, WBP1L, WIPF2, ZNF10
